trichostatin A-1212
Homo sapiens, Harmonizome dataset CMAP Signatures of Differentially Expressed Genes for Small Molecules

Set type: small molecule perturbation
Association: gene-small molecule associations by differential expression of gene following small molecule perturbation
Measurement: gene expression by microarray

Increased expression (100):
RNF24, ELF3, DNAJC12, DUSP5, SH3GL3, CHN2, TBPL1, DUSP10, ISL1, EFNB2, CFAP69, SERPINI1, DENND3, RCBTB1, SYBU, PLK2, ADRB2, ZNF277, HMGCS1, EGR2, GMPR, MAP2K3, GPRC5A, TUBB2B, ETS1,
NR3C2, AHNAK2, CXCR4, BCL6, SLC4A7, MYBL1, AVPI1, CTH, BAMBI, SLC30A1, ADM, CPM, SYT1, STK17B, CCN1, SYNE3, RGS4, LPIN1, ATP7A, ELOVL4, GLRX, RETREG1, MICA, SAT1, EPHB3,
GNAI1, CORO1A, TBC1D2, FLRT3, PLPPR4, NEAT1, STC1, PI4K2A, NR4A2, IRF6, NEDD4L, TUFT1, WDR19, BMAL1, H1-10, ABAT, ABCG1, DNAJC6, RAB11FIP1, LMCD1, TRAFD1, MMP16, TGFBR3, FABP4, GUCY1B1,
PTGER4, CCN2, SQLE, DUSP1, RGCC, RAI2, EMP1, CTNS, ING1, RGL1, CA5B, INSIG1, ST3GAL5, AAMDC, PTCH1, AQP3, FYN, PDGFRA, PCDH9, NEDD9, MERTK, RHOB, CDC42EP3, EPHA4, SORBS1

Decreased expression (100):
- CPSF7 (cleavage and polyadenylation specific factor 7)
- AP5S1 (adaptor related protein complex 5 subunit sigma 1)
- SMPDL3A (sphingomyelin phosphodiesterase acid like 3A)
- BCAR3 (BCAR3 adaptor protein, NSP family member)
- PLPP3 (phospholipid phosphatase 3)
- SUV39H1 (SUV39H1 histone lysine methyltransferase)
- NUPR1 (nuclear protein 1, transcriptional regulator)
- GPRIN2 (G protein regulated inducer of neurite outgrowth 2)
- ZCCHC10 (zinc finger CCHC-type containing 10)
- BANP (BTG3 associated nuclear protein)
- LOXL1 (lysyl oxidase like 1)
- TRPM2 (transient receptor potential cation channel subfamily M member 2)
- BCAS3 (BCAS3 microtubule associated cell migration factor)
- RCC1L (RCC1 like)
- ZBTB38 (zinc finger and BTB domain containing 38)
- ADNP (activity dependent neuroprotector homeobox)
- PLK1 (polo like kinase 1)
- METTL1 (methyltransferase 1, tRNA methylguanosine)
- TGFB1I1 (transforming growth factor beta 1 induced transcript 1)
- IL7R (interleukin 7 receptor)
- RSAD1 (radical S-adenosyl methionine domain containing 1)
- KEAP1 (kelch like ECH associated protein 1)
- TRIB3 (tribbles pseudokinase 3)
- CLCF1 (cardiotrophin like cytokine factor 1)
- SERPINH1 (serpin family H member 1)
- RIN2 (Ras and Rab interactor 2)
- RASSF1 (Ras association domain family member 1)
- ZC3H7A (zinc finger CCCH-type containing 7A)
- BMP2 (bone morphogenetic protein 2)
- ATF1 (activating transcription factor 1)
- NMI (N-myc and STAT interactor)
- CHKB (choline kinase beta)
- RPL13P5 (ribosomal protein L13 pseudogene 5)
- ZNF787 (zinc finger protein 787)
- IL33 (interleukin 33)
- HMGA2 (high mobility group AT-hook 2)
- PAGR1 (PAXIP1 associated glutamate rich protein 1)
- KAT6B (lysine acetyltransferase 6B)
- CABYR (calcium binding tyrosine phosphorylation regulated)
- FAAP24 (FA core complex associated protein 24)
- TARBP2 (TARBP2 subunit of RISC loading complex)
- SLC29A3 (solute carrier family 29 member 3)
- IMPACT (impact RWD domain protein)
- GUCY1A1 (guanylate cyclase 1 soluble subunit alpha 1)
- BOLA1 (bolA family member 1)
- SH2D4A (SH2 domain containing 4A)
- KBTBD4 (kelch repeat and BTB domain containing 4)
- ARHGEF16 (Rho guanine nucleotide exchange factor 16)
- LIF (LIF interleukin 6 family cytokine)
- SMAGP (small cell adhesion glycoprotein)
- ZNF532 (zinc finger protein 532)
- PARP2 (poly(ADP-ribose) polymerase 2)
- DEPDC1 (DEP domain containing 1)
- SPHK1 (sphingosine kinase 1)
- SETMAR (SET and mariner transposase domain methyltransferase)
- ZNF692 (zinc finger protein 692)
- ZNF112 (zinc finger protein 112)
- MCRS1 (microspherule protein 1)
- INTS14 (integrator complex subunit 14)
- PEF1 (penta-EF-hand domain containing 1)
- SRSF4 (serine and arginine rich splicing factor 4)
- FST (follistatin)
- DMBT1 (deleted in malignant brain tumors 1)
- KMT5B (lysine methyltransferase 5B)
- TACO1 (translational activator of cytochrome c oxidase I)
- GABPA (GA binding protein transcription factor subunit alpha)
- TMEM39B (transmembrane protein 39B)
- TMA16 (translation machinery associated 16 homolog)
- HSPB8 (heat shock protein family B (small) member 8)
- BRD9 (bromodomain containing 9)
- MEPCE (methylphosphate capping enzyme)
- SLC10A3 (solute carrier family 10 member 3)
- GTF2I (general transcription factor IIi)
- RBM23 (RNA binding motif protein 23)
- MFSD6 (major facilitator superfamily domain containing 6)
- CCDC51 (coiled-coil domain containing 51)
- QRICH1 (glutamine rich 1)
- BCL7A (BAF chromatin remodeling complex subunit BCL7A)
- ZNF32 (zinc finger protein 32)
- HAS2 (hyaluronan synthase 2)
- COIL (coilin)
- CBR3 (carbonyl reductase 3)
- ZNF165 (zinc finger protein 165)
- SCAF8 (SR-related CTD associated factor 8)
- DOCK1 (dedicator of cytokinesis 1)
- VEGFC (vascular endothelial growth factor C)
- KIF15 (kinesin family member 15)
- NNMT (nicotinamide N-methyltransferase)
- KAT5 (lysine acetyltransferase 5)
- ZNF16 (zinc finger protein 16)
- GBX2 (gastrulation brain homeobox 2)
- LMNB1 (lamin B1)
- DNAJC17 (DnaJ heat shock protein family (Hsp40) member C17)
- CSNK1D (casein kinase 1 delta)
- ZNF280D (zinc finger protein 280D)
- SLC12A8 (solute carrier family 12 member 8)
- INHBB (inhibin subunit beta B)
- ZZZ3 (zinc finger ZZ-type containing 3)
- DENND4B (DENN domain containing 4B)
- RBM4B (RNA binding motif protein 4B)
